# Gastrointestinal stromal tumor C0238198 human GSE2719 sample 270

Organism: Homo sapiens
Source: Enrichr library Disease Perturbations from GEO
Set type: genes differentially expressed in disease samples or models against controls
Resource: http://www.ncbi.nlm.nih.gov/geo/

Up-regulated or higher (376):
TOMM7, ODC1, EEF1A1, C1QL1, COL4A5, PCDH17, GABARAPL2, RPL41, CDIPT, NR2F1, MAT2B, HOXB2, TUBA1B, CTSL, RPL39, ATP1B1, HEBP2, COXFA4, PSMB6, MAGED1, HIGD1A, PRKAR1A, PDGFRA, ARPC2, PAM,
RPL23A, PCNP, GORASP2, GUCY1B1, SNHG32, NBL1, MTCH1, COX7C, YWHAB, SYNGR2, PFN2, NDUFB2, PABPC1, SCRN1, GUK1, COX6C, KCNK3, PABPC3, PTGES3, EIF4A1, TMEM204, TBCA, PFKM, TMEM258, PNRC2,
GDI1, PDE2A, CETN2, SLC25A6, COX6A1, ATP2A3, PLAGL1, TNFAIP3, CEBPD, TOLLIP, PTPA, SLC25A3, PHACTR2, PFN1, RPL27, C11orf58, LDHB, JUND, HSP90AB1, TAC1, SNX3, ANXA3, COX8A, RHOC, PLD3,
SPATS2L, RPL37, REM1, CLEC11A, CYP1B1, HMGN3, TKT, HINT1, CEMIP2, FTL, PENK, PPIA, HSPB1, HLA-G, SFRP1, LY6E, ATP6V0C, KANK2, ARF4, JTB, PGAM1, SLIT2, C7, UBC, MFF,
CSGALNACT1, UBE2D3, ARID5B, UBL5, UCHL1, UBA1, MAB21L2, CHN1, SELENOW, TM9SF2, CYTL1, NYNRIN, COX17, SPRY4, RPL24, RPL36, HLA-J, NDUFB4, RRAGA, MGLL, PRR16, MFAP4, PROM1, SOD1, DEFB1,
NNMT, RPN2, PCDHGA9, FGL2, HSPB6, UQCRFS1, SNRPD2, CYCS, ATP5PD, PJA2, CTBP1, TUBB4B, TUBB, UBE2E1, CDH11, MAGED2, GYG1, FST, TXNIP, UQCRQ, NPTX1, PPDPF, RAC1, DCTN3, BANF1,
SLC38A1, INPP1, GPR20, MOXD1, CISH, RHOB, ADGRA2, ARPC1A, ANKS1A, ATP5MC3, DYNLL1, CCNG1, BSG, HNRNPA1P10, CTSC, AMPD3, DDX5, TBCB, GNB2, MGST3, POLR2J, KIT, STAT1, TMA7, COX5B,
LMO2, SRP14, ITM2C, EIF4A2, ADAR, BASP1, FTH1, HLA-A, MLLT11, CDC50A, FXYD6, BBX, SELENOT, DUSP6, HSPA8, NES, RHOA, RPL15, ATP5F1B, VCAM1, IGF2, SRP9, FILIP1L, RGS2, PMAIP1,
TRMT5, GUCY1A1, CNOT7, RPL8, PDE4C, RPL32, NDUFC1, AP2S1, ARMCX2, SEPTIN2, CA2, STAU1, SERPINF1, HLA-C, GOLGA7, RPS15A, RTN4, SLC35A1, WDR1, DBI, ACTB, DYNLT1, TOMM6, MPRIP, CD34,
ISCU, TPBG, RPL34, AAMP, SKP1, PSMA1, HSPD1, RAN, RPS7, TUBA1A, CCND3, CLIC1, FOXF1, ATP6V1G1, RPS23, IFITM1, SPCS1, NDUFAB1, DKK4, SF3B5, SLC12A2, NME7, EEF1A1P9, ANO1, H3P6,
CIT, YWHAQ, WWC3, ATP5MF, UFC1, UQCR11, ANXA6, RAB5IF, PPA1, MATR3, NDUFA13, LGALS3BP, SNURF, DYNLRB1, RPS11, GNAQ, VPS28, CALM2, EIF1, CCKBR, RBP1, CKAP4, AP2M1, NME4, MORF4L2,
ATP6V1B2, HEBP1, YWHAZ, SERINC3, OAZ1, KDELR2, H3-3B, NDUFA1, COX7A1, PFDN5, EPHX1, TSPYL5, APLP2, VIM, NDN, ALDOA, PRDX6, PDE1A, ANKRD46, RPL30, ACSL3, IFITM3, RLIM, NACA, SERINC1,
ATP6V1F, PRKAR2B, VPS35, RPL35, RTL8C, UBB, HOXA5, CAPRIN1, PTP4A3, ETV1, GLO1, PRKCQ, PBX3, NUDT4, ADGRL2, RBPMS, CHCHD2, NME1-NME2, NKX3-2, TSC22D1, GABARAP, NOMO2, NPM1, SOD3, NDUFA3,
MEA1, SCRG1, LY6H, SOCS2, TUBA1C, RPS27, TMEM230, RPS3A, INPP5A, PLAT, RPL13A, HLA-B, KCTD12, GRAMD2B, NUCLEOLIN, ALDH9A1, CD81, RPL19, FIS1, ACTG1, IER2, CALM3, BEX3, BCHE, STAT4,
CD63, ATP5MG, RPS20, PEBP1, NONO, RPS15, HMGN2, TRIP12, TMSB4X, ARF1, GNAS, RPL6, TRMT112, TIMP1, DPT, BST2, TTC1, FHL2, CDK2AP1, CCDC92, MMADHC, XRCC5, COL4A6, RPA1, CITED2,
SPARCL1

Down-regulated or lower (224):
RPL3 ACTG2 S100A10 ACTA2 PMP22 PLA2G2A EMP1 RPS17 AHNAK APOA1 DEFA6 DCN EFEMP1 PLA2G1B PNLIP MFAP5 C3 SRPX PGA3 IGLV2-23 CIDEC MXRA5 MYL2 GKN1 CHRDL1
MGP ATP4B MEP1B COL5A1 NOP53 RBM47 MT1G SERPINE2 TNXA PNLIPRP1 CCN5 LGALS3 LYZ S100A6 SELENOP HSPA1A AQP1 PLIN1 RPS18 COL15A1 AKR1C3 KLK1 SULT1A1 CRIP1 PRSS2
LTBP2 ALDOB NPC2 GPNMB IGKC CES2 VWF TMSB10 PRSS3 CTRB2 PCOLCE ACTA1 IGLV2-11 GSN CELA2B MYH11 ANPEP PRSS1 CD248 AMY2B CPA2 CELA2A ANXA2 SPINK1 POSTN
CFD CLPS FBN1 SFRP4 RPL13AP6 COL4A1 THBS2 IGL KRT18 IGLC7 S100A4 RPL4 RNASE1 GJA1 CTRB1 FCGBP MT1H IGK EPCAM ASS1 LDHA CELP COL1A2 IFI27 COL1A1
LUM THBS4 MYLK HBB TPM1 CPB1 PTMAP5 CYAT1 AKAP12 FABP4 ADIRF LGALS4 CSRP1 PGC DUSP1 REG1B COMP CCL14 EEF1G MEP1A VSIG4 DMBT1 GUCA2A RPLP1 CEL
IGFBP6 COL6A3 APOB HBA1 PLS3 OLFM4 TFF3 FHL1 LIPF DES LOC100505584 FBLN2 APOC3 GP2 RPS2 TAGLN2 CLCA1 MYL1 SI HLA-DRB1 AKR1B10 CUZD1 MT1X RPS3 A2M
SERPINA1 HTRA1 ADIPOQ CNN1 CLEC3B THY1 ASPN CPA1 ANXA4 NDRG1 IGKV1OR2-108 MT2A FAU RPL12 CCN2 CTRC IGHG2 EIF3L PECAM1 MT1HL1 HLA-DRB5 CTRL C1R FOS RPS29
MT1F FBLN1 IGLV1-44 JCHAIN REG3A ANXA1 ID1 PRSS3P2 SGK1 RPLP0 AGR2 CBLIF HLA-DPB1 F13A1 COL4A2 FABP1 AKR1C1 RPL11 LOC652493 KRT20 ADAMDEC1 FLNA AOC1 CILP CLU
ACKR1 FABP6 TSPAN8 CXCL14 PLTP CRYAB INS FN1 MT1E MB IGFBP4 CD74 STAB1 TAGLN CELA3B REG1A RPS4Y1 IGHV3-23 AKR1C2 SPARC CELA3A IGLL3P DEFA5 CAV1

Study: GSE2719
